Organism: Homo sapiens
Source: Enrichr library LINCS L1000 Chem Pert
Set type: genes differentially expressed after treatment with a drug or compound
Resource: https://clue.io/

Up-regulated or higher (65):
GP2 CHN2 KANSL1L B3GALT1 ERLIN1 CD47 CD81 ALDOB GAPDH CCNF GRM1 USP14 METTL4 EIF3M SMC1A AMT TMEM258 CDHR1 ALOX5AP CLDN7 CASKIN2 DRD1 FAM234B BCR MISP
KCND3 KCNK7 ESR1 ERGIC3 SYNGR3 GPC1 SH3BP5 AICDA APEH FBXO24 AP3D1 PTK2B POLD4 DTL ITGA2 MBNL2 NOC2L EP300 ANKRD12 LYRM1 SERPINA6 BLCAP RPAP1 CTNNA1 BNC2
APBB2 LOXL1 CANT1 C2orf68 MAP2K4 PROS1 AMZ2 CLN3 PRL CCR9 EXOSC5 PCCB LOC100170939 FDFT1 CIB2

Down-regulated or lower (11):
- ITPR1 (inositol 1,4,5-trisphosphate receptor type 1)
- NPAS2 (neuronal PAS domain protein 2)
- PIK3R3 (phosphoinositide-3-kinase regulatory subunit 3)
- DPT (dermatopontin)
- WIPF2 (WAS/WASL interacting protein family member 2)
- CPSF7 (cleavage and polyadenylation specific factor 7)
- SYNRG (synergin gamma)
- SKIC2 (SKI2 subunit of superkiller complex)
- ALG8 (ALG8 alpha-1,3-glucosyltransferase)
- PDE4DIP (phosphodiesterase 4D interacting protein)
- MTMR7 (myotubularin related protein 7)

Set: CPC015 MCF7 24H-exemestane-10.0
